Th1 Tr1 Tneg Malaria GSE139990 2
Homo sapiens, Enrichr library RNAseq Automatic GEO Signatures Human

Study: GSE139990
Set type: genes differentially expressed between conditions of a GEO RNA-seq study

Up-regulated or higher (250):
ABAT, ABHD12, ABHD2, AC098614.2, ACAA2, ACADVL, ACBD5, ACOT7, ACSL6, ACTN4, ADA, ADAM19, ADAP1, AKIP1, ALOX5AP, ANXA2, ANXA5, APOBEC3C, APOBEC3D, APOBEC3F, APOBEC3G, APOBEC3H, APOBR, ARHGAP18, ATP8B4,
AUTS2, B3GLCT, BAK1, BHLHE40, BICD1, BLM, BMPR2, CAPN2, CARMIL3, CCDC97, CCL3, CCL4, CCL5, CD58, CD70, CD72, CD8A, CDKN3, CEACAM21, CEBPD, CERK, CLDND2, CLSTN3, CREB3L2, CST7,
CTIF, CTSB, CTSC, CXCR3, CXCR6, DDAH2, DDX19B, DENND1B, DENND3, DLG3, DLG5, DOCK11, DUSP10, DVL3, DYRK3, E2F7, ECE1, EDARADD, EDEM2, EDEM3, EFHD2, EIF4E3, EML3, ENC1, ENTPD7,
EOMES, EPS15, ERLEC1, ERN1, ETFB, FBXL19, FBXW11, FHOD1, FOXP4, GALM, GAPDH, GBA2, GCNT1, GFER, GIPR, GIT1, GLIPR2, GPR153, GPRIN1, GRAMD1B, GRK2, GSE1, GTF2IP4, GYG1, GZMB,
GZMH, GZMK, HDAC7, HIC1, HMGB1, HNRNPLL, HOPX, IFNG, IGF2R, IL12RB2, IL18RAP, INPP1, ITGA5, ITGAE, ITM2C, ITPRIPL2, JAKMIP1, KANK3, KCNK6, KCTD11, KIF13B, KIF1B, KIFC3, LAG3, LAIR2,
LAMTOR2, LATS2, LAX1, LITAF, LPCAT1, MAF, MAP3K11, MAST3, MBOAT7, MCTP2, MED15, METRNL, MEX3D, MICAL2, MINPP1, MIS18BP1, NAB2, NABP2, NATD1, NBL1, NCOA2, NIBAN1, NKG7, NSF, NUMB,
NUSAP1, OASL, ORAI2, OSBPL3, PAQR4, PCBD1, PDCD1, PEX2, PHACTR2, PHF13, PHTF1, PLA2G6, PLCXD2, PLEK, PLEKHN1, PLXNC1, PPFIA1, PPIB, PPM1B, PRF1, PRRX2, PTGER2, RAB11B, RAB27A, RAB4B,
RBPJ, RDH10, RDX, RECQL, REEP5, RGS16, RGS3, RP11-288H12.3, RP11-295K3.1, RP4-742C19.12, RPS6KA1, RPTOR, RRAD, RRBP1, RUMY2, RUMY3, RUNX2, S100A4, SERPINE1, SETD1B, SH3BP5L, SLAMF7, SLC25A25, SLC27A2, SLC2A8,
SLC35G2, SLC4A2, SLC4A4, SLFN12L, SMAD7, SMOX, SNTB2, SNX14, SP140, SPHK1, SPINDOC, SPN, SPTSSA, SRGAP2, SRGAP2B, SRGAP2C, SRXN1, STOM, TBK1, THBS1, TMC6, TMEM263, TMEM273, TMEM91, TMX4,
TNFRSF12A, TNFRSF1A, TNFSF10, TOR3A, TP53INP1, TPST2, TRIOBP, TRIP13, TSC22D4, TSPOAP1, TTC39C, UBE2J1, UBN2, UCP2, UEVLD, USO1, VCL, XCL1, XCL2, ZBTB7B, ZEB2, ZNF101, ZNF786, ZNF821, ZSCAN22

Down-regulated or lower (250):
ZSWIM1, RASSF1, AKAP12, RP5-1187M17.10, SLC22A23, FAAH2, ATP6V0A2, ANPEP, IL3RA, ZDHHC23, ANKS6, RIPK4, OCRL, CEP85L, NRIP1, SACK1F, RHOBTB3, LRRC56, PLXDC1, ZBTB24, THOC1, ZDHHC9, SLC29A2, GGT7, RNF130,
SEC31A, TXLNG, EPHX2, MOB3C, KLHL29, ZNF506, BEX2, FAM184A, TAF4B, LTA4H, PRR7, CD7, ZNF565, NUFIP1, ARRDC4, NBPF9, APP, HNRNPA3, MYO1B, LEF1, AKT2, SLC16A10, SSTR3, LONRF1, ANKRD36BP2,
CXCL8, NFIX, SINHCAF, TSLP, NOTCH2, PPTC7, CXCL3, CD55, IFNGR2, FAM117B, SURF6, PCBP3, TRBV20-1, HPRT1, HNRNPU, LRP6, RNH1, DACT1, CDK20, DENND4A, NACA, XRCC6, TADA1, MAP3K14, AGRN,
FUS, TMEM38B, CACHD1, LGMN, ITGAX, ANKRD18EP, LRRN1, SLC23A2, GALNT11, FOSL1, TSHZ2, GATC, ZNF629, ELL2, CRB3, NFKB1, CILP2, GNL1, TRPM5, RAD1, SERBP1, RACK1, ADGRE4P, IGF1R, RPLP2,
RYBP, PNN, GCK, ZNF649, CCND1, IMPDH1, IKZF1, GFI1, RALGPS2, PKNOX1, NOG, ATF7IP, TNK1, RETREG1, SPRY2, ABCF1, TOP1MT, CLDN1, SOCS2, MPZL2, RSL1D1, NAP1L4, PCBP2, CNKSR2, RABEP1,
PDCD4, PRPF8, TP53BP2, EEA1, MARS2, PPFIBP1, POGK, COIL, MEST, GNAI1, DENND5A, RNF157, GEMIN4, KCTD12, IL24, PLA2G12A, PKIA, PDK1, SH3RF3, NOL7, FYB1, ZBTB11, MYO15B, UBA2, PRMT2IP,
HNRNPR, FAM169A, HINT1, USP6NL, PRRT4, ZNF22, NBEA, SF1, RPL37, SLC11A2, GAREM1, MCMBP, IKZF4, AK5, IL1B, LAPTM4B, CCDC85C, ITK, HIVEP1, RPS6KB1, COPS3, HIF1A, ODAD1, NR1D1, MDM4,
ADNP2, RNPS1, IRF1, DDX39A, MSL3, HOOK2, CYSLTR1, NLE1, PHF20L1, MXI1, SSB, KCNH3, HNRNPDL, SREBF2, CTU2, BCL9, ADGRL1, KBTBD11, THRA, HOOK1, SLC22A17, RBM11, S1PR1, FAM153A, DHX15,
LRRN2, SCML2, RPL23, KCNG3, ARMCX1, NAT9, DUSP8, BCL11B, ADTRP, KIFC2, HSP90AB2P, DDX24, GRPEL1, RSAD2, NUFIP2, DDX20, SPART, EPB41L2, TNFRSF10A, MAFK, ATF1, SESN3, HSP90AA1, AEN, THAP2,
CYTIP, TRABD2A, PATL1, KLHL15, RPL22, TRNT1, PTK2, ZNF639, PDE7A, STAT1, RPS13, NFKB2, USP14, PRRC2B, NET1, AEBP1, CHD7, NRARP, RNF144A, PLCL1, AMD1, PPRC1, EZH2, CD47, INSIG1
